Organism: Homo sapiens
Source: Enrichr library LINCS L1000 Chem Pert
Set type: genes differentially expressed after treatment with a drug or compound
Resource: https://clue.io/

Up-regulated or higher (115):
PKLR ASRGL1 GADD45A CMAS KRT10 ERLIN1 CORO1A IGHM SLC29A1 CASP8 PHGDH CDHR1 OLFML2B CPA4 GZMA POLD4 RGS5 RHOV IDH2 PLXDC1 RFX1 EHD2 PODXL SQLE VEGFA
MELK RBM15B PLSCR2 EDA DSG2 ERC2 C5 SLC38A6 ACTN2 PLSCR4 DICER1 SLC25A16 RREB1 GOSR2 KLHL22 JUN C2CD2L RPA1 CTTN PLP1 MNAT1 SPN KDM5B CCL25 DDX60
IFNAR1 RPA2 GDI2 SOD2 IFNGR1 SOX11 SPINK2 CLCN7 PLXNA1 ENSA EIF3M EPN2 ADRA2C TRAM2 INE1 KCND3 PLS3 FNBP1 HAX1 ETF1 REEP4 CBLL1 PRX CALCA DTL
AP3D1 RIMS2 CCNC ZNF468 PTK2B LMF2 BTF3 PDE4DIP DNAH9 NR3C1 DYRK1B ZNF586 DSE CHML CNNM3 RFPL2 SPPL2B SLC22A1 BSPRY AKAP13 SRC SSTR3 SRPK3 CXCL9 PRB1
HSPH1 FPGS HBB CAPN1 PLXNB1 NPEPL1 DYNC1LI1 RBFOX1 DEXI SLC30A10 ITCH PTMA PODNL1 POLR3F SIKE1

Down-regulated or lower (88):
ADAR ADSL AGL AKR1B1 AKR1C1 ANKRA2 AOX1 AP1M2 APOA1 ARID5B ART3 ATF4 ATN1 ATP2B1 ATP6V0E2 ATP9A B4GALT7 BCAT2 BCLAF1 BDH2 BLVRB BTN2A2 CACNA1I CADM4 CAND2
CAPG CARMIL1 CCDC33 CCDC40 CCNB1 CDC14B CDC40 COL2A1 CST6 DKFZP434A062 DKK3 DLEC1 DNPEP DTNA DYRK1B ECPAS EIF2B3 ENDOU EPHA3 EPS8 FAIM FAM149B1 FAM153A GAR1 GGA1
GGTLC1 GNL3L GP2 GPR65 GRIN1 GTF2E2 GTF3C2 HEMK1 HLA-DRA HTR5A IPO7 ITCH KAT7 KAZALD1 KIAA0319L KIAA0509 LARP1 LBP LDLRAP1 MAPKAPK2 NALF2 NRG1 NUS1P3 PPP2R5D PRRC2C
PRY PSMD9 PTPN1 RECK RNH1 SH3BP5 SMC4 SYTL2 TEAD3 WASHC4 YRDC ZNF148 ZNF232

Gene set: CPC012 HA1E 6H-geldanamycin-10.0
